Gene list: CHRM3 knockdown 96h HCC515
Species: Homo sapiens
Database: Enrichr library L1000 Kinase and GPCR Perturbations
Set type: genes differentially expressed after knockdown, knockout, mutation or overexpression of the named gene
Resource: https://clue.io/

Up-regulated or higher (300):
BNC1, C1QL1, TNFRSF1A, GRM5, MID2, FLRT1, SATB1, CSNK1D, ADGRV1, PI4K2A, SCN7A, CTNNAL1, CACFD1, REEP2, TEF, COQ8A, APEX2, ITSN1, LMTK2, FAM149B1, MCM3AP-AS1, DHRS7, TEP1, TINF2, ZNF557,
TAF7L, ROR2, FCGR1A, ATXN8OS, KIAA0319, BTN1A1, LARP7, ARL15, TSPY1, SIRT6, CYP2A7, TSNAXIP1, ERC2-IT1, ZNF225, CIRSR, E2F4, CYP2F1, TMEM94, CCDC186, TEX15, ARMC7, ARNT, NDST1, MAN1A2, PPBPP2,
GRIA1, AGO4, MIA3, TRMT44, CIB2, ZNF471, CFAP69, GPC1, OAZ3, P2RX2, ATOSB, GIPR, MED25, ADAM22, KATNIP, ZSCAN32, PRKCA, PCDHGC3, ACSL6, BRD8, PIGN, SEC24D, TRPC2, HNRNPU, ZNF214,
PRKCE, APC2, APOOL, BSN, CBX8, ARHGAP1, CADM3, UBE2O, H3C8, GPR22, FAM204A, ST3GAL5, RGS19, GOSR2, WSCD2, RMND5B, COPS7A, DIPK2B, APAF1, ST3GAL4, NEU3, MGAT4C, LIMD1, DNAJC28, SNX29,
GLI2, KIR2DS3, DOT1L, KDM4A, PPP5C, E2F2, CELSR1, MLST8, TMEM143, PSG1, DSTYK, ERCC4, KCNJ13, OTULINL, IL12RB1, APC, MAPRE3, CNOT8, HMGXB3, CDH9, PKD1L1-AS1, DR1, SLC5A7, EPB41L4A, PTPRJ,
CDKN2D, ERN2, ART1, PBRM1, VIM, ALDH1L1, MRM1, PLP1, OPRM1, FPGT, ELP6, ADGRB3, ASIC2, CEP162, CNTLN, ZKSCAN3, TNNI3K, NUP188, INPP4A, RIMS1, STXBP5L, EFNB3, TIGD6, PART1, SLC23A2,
NUP214, VPS53, GRIK5, MAP7, TAF1, PKMYT1, FRY, UBE2B, PHEX, MAT2A, STX7, AKT2, ADGB, ATP11A, RECQL5, IRAK4, OGT, CSNK1E, NCBP1, ZNF81, ZBTB7B, CAB39, GUCA1A, RGS12, IL12A,
BEGAIN, ZNF254, ZNF343, CACNB4, GRIA3, SNAP25, LOC100130354, SLC7A4, TCP10L, NOP16, RANBP1, ALG13, RHBDL1, ATXN3, IK, DLGAP2, COQ7, TMOD2, FUT9, DBF4B, PCDHGB5, BIRC5, DHX38, SGSM3, PLPPR2,
ATP2B3, ADAM15, KISS1, TRAFD1, GLYR1, CEND1, DMXL1, METTL2B, KRT35, FAM186A, LARP4B, CCNB1, TULP1, SLC66A1, FBXW10B, GGA3, CNR2, SSX2IP, RNF122, GRIK3, OR2F2, DRD2, PKDREJ, DNAI2, NXPH4,
JPH3, GAB1, CHMP6, MRNIP, ZNF75D, IFT27, NFYA, NR6A1, KCNQ3, ZNF493, GUCA1B, IQCK, LINC00652, OSGIN2, RIPPLY3, IKZF1, FZR1, ANKFY1, DNAAF8, BMP3, FSD1, HEXA-AS1, RPS6KA6, KRTAP5-9, ACOX1,
CPLANE1, NCS1, TBL3, SIRT4, NFATC3, CCDC121, ZNF335, SAA3P, CCDC181, TSPO2, SLC38A12, ZFP37, ATF6B, POLD3, TNXB, ADRB2, LIG3, L1CAM, MC5R, STYK1, SCRN3, ARHGEF38, GCGR, CBLB, HTR6,
MAPK1, GBX1, AP3B1, THAP9, CAPN5, BARX1, CDYL, USP2, ARHGAP44, DMAC2L, HMMR, SOX15, TMEM186, FLJ42627, ZNF287, DELE1, GAD2, CACTIN, C1orf116, BICDL1, DNM1, MEGF9, MTNAP1, ASH1L, RGS7

Down-regulated or lower (300):
KRT37, SLC6A11, OR5I1, IL24, CPLANE2, POU4F2, NR2C1, BRCA2, NPAS1, KCNAB3, RPL21, ZNF550, GGCX, BOK, RPS19, KDM4D, CCDC57, MMP20, PCDHA5, RPLP0, RGSL1, C22orf31, KRT8P12, MYH13, TRIM31,
RPL6, HOXA2, FETUB, RXFP3, CDK13, CYLC1, TUG1, DLG1, AGFG1, XYLB, MIER2, CRYGC, MADCAM1, LRCH1, SFN, ST8SIA5, TRIM15, NAT10, CYCS, PDE1C, TBC1D29P, ZFR2, TP53I11, GMEB1, TIMM9,
ARMC8, MRPS11, SDHB, MRPS18B, TRBC2, NPDC1, LLPH, GPX5, PSMB1, FGF21, ADRA1D, OTOR, NRF1, CLCN2, VPS28, SAP18, CSNK1G1, RPL7A, CRX, GPATCH3, HOXD12, LYRM1, ACP1, WNT6, CHRNA4,
CRACDL, LHX5, HLA-DRB4, ROM1, LOC282997, CNOT9, NELFA, PPP2R5E, RBPJL, CCZ1, CCDC134, TONSL, PFKFB2, CCDC93, PGK2, MTMR8, KRT8, SLC19A4P, JAK3, KCNIP2, LSM5, MGAT5, UNC93A, ZNF639, PRELID3A,
TRGV5, PCNX2, KCNJ14, KIAA1654, RPL7, PIK3R4, PIDD1, ADAM5, LOC100131825, RPL37, ASMTL-AS1, RAD52, HOXA6, SETD1A, KCNC2, CTNNBL1, HS3ST3B1, TRAV8-3, PRM1, LRPPRC, GDNF, UMPS, DLX6, AMELY, RPN1,
ENOSF1, LOC730227, SLC35E1, NACA2, SLC35F2, HYAL4, NT5M, OR7C1, MDM2, PRR34, LOC100129250, CD28, ADAMTS8, KRT18, EEF1G, MAGEB3, CHRNB3, CMKLR2, OR2H2, COA1, OR52A1, ARHGEF12, ECE2, ADGRE1, ZCCHC4,
SLC18A3, RPS28, FGF22, MBL1P, IQCE, GAPDH, RHO, FGF17, NPY5R, PIWIL2, MRE11, IL21, CNTN5, MIA2, ZFP36L1, KRT38, OR1F1, FBXO24, TCF25, NDUFB7, SLCO5A1, SLC7A10, SHBG, RPL23AP53, KCNK7,
ELSPBP1, MYH15, UBB, PCDHA6, CBX3, RPL23A, SMAD6, LPAL2, AUP1, ANAPC13, RPS27A, ESR1, HUNK, LOC100130331, KNL1, ADAM20, CTC1, GFOD3P, SNTG2, RIF1, PDGFB, LINC01565, AVL9, RPS13, LCAT,
HIP1R, IVD, TLX1, GRM8, IDUA, RPLP1, RAB7A, TPT1, LGALS14, VSX1, SNAPC5, CRYGA, CRYBB3, RND3, SCNN1G, EIF4E2, ATG4B, NUS1P3, AKAP4, RPS16, HACD3, RBM26, PFDN4, NFU1, STK25,
GLRA1, NTN3, TIMELESS, PRKACG, DCAF1, RPS4X, ESR2, RPL30, FOXE3, DPY19L1P1, SQSTM1, EPO, FCN2, PIN1P1, FGFR1, DLGAP1, RPS12, MYCNOS, POLR1G, FAM66D, LRIT1, TMSB4Y, IGFALS, TUBG2, CHERP,
ONECUT1, RPS18, PCDHB1, DECR1, SYNGR4, NOX5, ADRA1A, EYA3, LRRC20, SEMA4F, VAX2, HIF1A, TBR1, ANKMY1, FGF8, HUS1, CPT1A, AIMP2, DRD3, RPS17, LINC03124, TBX10, PREX2, CACNA1F, FASTKD4,
OTOF, HOXD9, RPS15A, MIR622, GGTLC2, RPL17, POU6F1, CLTA, TIMCC, IFNA6, BANP, IGHA1, PDIA5, ACAP1, NPC1, RAD51, ANXA2, IL23A, LOC145678, ANXA7, GLRX3, SMIM2, HTR7, R3HDM1, GTPBP10
